Gene set: BRD-K68548958_-666_A375_6.0_h_20.0_um
Species: Homo sapiens
Database: Harmonizome dataset LINCS L1000 CMAP Signatures of Differentially Expressed Genes for Small Molecules
Set type: small molecule perturbation
Association: gene-small molecule associations by differential expression of gene following small molecule perturbation
Measurement: gene expression by L1000 assay

Increased expression (6):
MMP12 HMOX1 ARNT2 RAI14 CRABP2 1060P11.3

Decreased expression (3):
- DDIT4 (DNA damage inducible transcript 4)
- TGFBR3 (transforming growth factor beta receptor 3)
- VCAN (versican)
